Organism: Homo sapiens
Source: Harmonizome dataset Carcinogenome Chemical Perturbation Carcinogenicity Signatures
Set type: small molecule perturbation
Association: gene-small molecule perturbation associations by differential expression of gene following small molecule perturbation
Measurement: gene expression by L1000 assay

Increased expression (78):
DDIT4, EGR1, IER3, ZFP36, ABCC5, MYC, FOSL1, TRIB1, FOS, JUN, CXCL2, MAP7, KIFBP, NFKBIA, CNPY3, PTGS2, LOC102724023, UBQLN2, FOSB, IER2, KLHL21, NR3C1, MYLK, NOTCH1, MPC2,
CIAO3, DUSP6, CSK, ANO1, HERC6, RPP38, BHLHE40, EDN1, HSPA1A, GADD45B, ATF3, INPP4B, TCFL5, TRIB3, NR4A1, TIPARP, MLLT11, NR4A2, HOXA10, KLF6, DNAJB2, ID2, EGR3, TERT, CDKN2AIP,
LOC102724428, CCNL1, EPHB2, KDM3A, ICAM1, MAFF, VAV3, SQSTM1, DDX10, CCL2, NDE1, SERTAD2, CYCS, PPP1R15A, ASCC3, GSK3B, SNAI1, PMM2, DUSP2, RELB, SIRT1, EPHA2, PLK3, LYL1, CLK3,
SMARCB1, FOXJ3, PPP1R13L

Decreased expression (50):
- LDHD (lactate dehydrogenase D)
- ZNF586 (zinc finger protein 586)
- CCDC86 (coiled-coil domain containing 86)
- CDC25B (cell division cycle 25B)
- FASTKD5 (FASTK mitochondrial RNA regulator 5)
- DERA (deoxyribose-phosphate aldolase)
- ABCB6 (ATP binding cassette subfamily B member 6 (LAN blood group))
- BLCAP (BLCAP apoptosis inducing factor)
- FGFR4 (fibroblast growth factor receptor 4)
- ST6GALNAC2 (ST6 N-acetylgalactosaminide alpha-2,6-sialyltransferase 2)
- HAT1 (histone acetyltransferase 1)
- REEP5 (receptor accessory protein 5)
- CCNB2 (cyclin B2)
- ADI1 (acireductone dioxygenase 1)
- MAPK13 (mitogen-activated protein kinase 13)
- SLC35F2 (solute carrier family 35 member F2)
- TNFRSF21 (TNF receptor superfamily member 21)
- PCBD1 (pterin-4 alpha-carbinolamine dehydratase 1)
- CDC20 (cell division cycle 20)
- LOC124907782 (dual specificity protein phosphatase 22)
- GNAS (GNAS complex locus)
- TXNDC9 (thioredoxin domain containing 9)
- PPP2R5E (protein phosphatase 2 regulatory subunit B'epsilon)
- ITGAE (integrin subunit alpha E)
- COG7 (component of oligomeric golgi complex 7)
- PSRC1 (proline and serine rich coiled-coil 1)
- STUB1 (STIP1 homology and U-box containing protein 1)
- UBE3C (ubiquitin protein ligase E3C)
- PKIG (cAMP-dependent protein kinase inhibitor gamma)
- MPPED2 (metallophosphoesterase domain containing 2)
- KHDC4 (KH domain containing 4, pre-mRNA splicing factor)
- BRCA1 (BRCA1 DNA repair associated)
- PLCB3 (phospholipase C beta 3)
- TLCD3A (TLC domain containing 3A)
- ACAA1 (acetyl-CoA acyltransferase 1)
- NT5DC2 (5'-nucleotidase domain containing 2)
- SUV39H1 (SUV39H1 histone lysine methyltransferase)
- OXA1L (OXA1L mitochondrial inner membrane insertase)
- MAT2A (methionine adenosyltransferase 2A)
- GINS4 (GINS complex subunit 4)
- SLC22A5 (solute carrier family 22 member 5)
- ZDHHC6 (zDHHC palmitoyltransferase 6)
- APPL2 (adaptor protein, phosphotyrosine interacting with PH domain and leucine zipper 2)
- TMEM109 (transmembrane protein 109)
- SMUG1 (single-strand-selective monofunctional uracil-DNA glycosylase 1)
- GPD1L (glycerol-3-phosphate dehydrogenase 1 like)
- CD320 (CD320 molecule)
- UNC119B (unc-119 lipid binding chaperone B)
- THOP1 (thimet oligopeptidase 1)
- FKBP11 (FKBP prolyl isomerase 11)

Gene set: CRCGN014_HEPG2_3H:D02
aroclor 1260 38.4 um perturbation at 3 h in HEPG2 (Carcinogenome)
